# POLI

Organism: Homo sapiens
Source: Harmonizome dataset CM4AI KOLF21J CRISPRi Gene Perturbation Atlas
Set type: gene perturbation
Association: gene-gene perturbation associations by differential expression of gene A following perturbation of gene B
Measurement: gene expression by RNA-seq

polymerase (DNA directed) iota.  (NCBI Entrez Gene Database, 11201)

Increased expression (323):
GABRB2, ELMO3, HGD, HES7, SSTR1, SLC4A9, IL5RA, LRRC56, CSTL1, FAM90A1, EPHX4, SULT1A4, SCNN1G, SLC30A2, GRIA2, LYST, TEX13B, TMEM176A, OR5H2, ATP13A5, PVRIG, KLHL35, KLHL34, NDRG1, FER1L6,
MYT1L, PDE6C, SPOCK2, WDR87, SERPINA11, SERPINA10, PLIN4, GPR22, FBLN7, SERF1B, CLCN1, KISS1R, SP9, C2orf78, RNF39, ZNF804B, SLC10A5, CLCF1, EMCN, SAXO2, RNASE1, SNAI2, RBP4, ACADL, VSIG1,
B3GNT8, ADAT3, SERF1A, BRINP2, ASMT, TRPV6, NCKAP1L, BSX, B3GALT2, PCDH8, GNAT3, GPR183, PSCA, CRH, TTLL2, GNG13, PSD2, SCPPPQ1, PNMA8B, SQOR, RAG2, SAPCD1, YPEL4, ST6GALNAC1, ST6GALNAC2,
CLDN16, ALX4, FIMP1, PDF, BDKRB1, GC, ZNF446, MISP3, H4C1, TMEM275, SPMIP9, TBC1D3I, FAM240A, MAP3K4-AS1, PRRT1B, LOC124903233, H3C4, CBY2, CFAP157, DYNLT4, CPLANE2, C1QTNF12, PLPP4, TBXT, SPATA25,
CD70, NDP, PDE1B, GDF15, TLR6, NHLRC1, ACP5, ULBP1, LDHAL6A, GOLGA6L4, MAL, PYDC1, TEX101, CFAP99, TFPT, OASL, SLC9A2, SEMA3G, C1QTNF2, ZG16B, LRRN4CL, DYNAP, LTA, COX8C, LGSN,
SAMD15, OOSP1, PGA3, C7orf57, PLB1, RGS22, PGLYRP1, MYOT, OAS1, CD36, PAG1, PIH1D2, AQP8, TSLP, CXCR2, QNG1, NOX3, SCML4, LCN1, GOLGA6B, GOLGA6D, FBP1, HPD, CALHM2, GSTT2B,
OR56A4, GRIN1, KRT13, TMEM61, TBPL2, AURKC, STAB1, G0S2, GP1BB, EBF2, EBF3, EBF4, CTF1, IGFBP5, PHLDA1, HPX, TMEM204, TMED6, INCA1, CTSO, CSDC2, TMPPE, NBPF20, NAT2, ABLIM3,
SPATA16, OSR1, OTP, SKA3, LRRN4, SLC36A2, NPIPB15, SPHKAP, PLA2G12B, APOC2, HSD17B1, RANBP3L, DRD5, C2CD4B, PCDHGA4, P2RY12, COX7B2, MUC17, SFRP4, KLK7, RIPPLY3, RBM24, BHLHA15, PIK3R6, ACKR3,
SGK2, CHRM4, CROCC2, KIF12, CHRDL2, TMEM88, C17orf78, TAS2R46, TRAM1L1, ERN2, FGF16, NOS2, RHAG, TGM1, TMEM86B, BPIFC, ZXDB, MAPK15, AREG, C16orf54, DHRS7C, CLEC2A, TMEM52B, POU3F2, RUFY4,
SPINT4, GPRIN1, HAP1, CRADD, ACBD4, SHANK3, EHBP1L1, ABHD12B, MYO18A, SAMD4A, DCAF12L1, CTNNB1, CARD10, TSPEAR, BBS9, AJUBA, SMPDL3B, GARIN1B, ZNF140, DNLZ, PKHD1L1, CSNK2A1, KDR, TP63, RPSA2,
RGS6, DDIT3, PIAS1, CACNA1C, KIAA0825, NRAS, MTFMT, DOK4, SMN1, C6orf163, UCP1, CRHBP, MEGF11, HEATR6, C2orf42, ZNF260, SPCS3, NLRX1, FSAF1, IKZF5, YOD1, PPP1R15B, RYBP, ZBTB25, KCTD11,
CRB2, TNRC18, STYK1, CRHR2, DIABLO, GHR, CPTP, TEAD1, TRAF2, POLE3, PLSCR1, SULT1C2, MRPL38, ETS2, PTAR1, RNF126, TAC1, ATP6V1H, PPM1N, DPM2, SIRT1, ZFP1, CDH6, RBM39, GABRG2,
ANKRD13C, NUF2, TIAM2, ETS1, SNRNP48, SPRYD7, TSPAN18, EPHB1, GYS1, LGALSL, SEC31A, EMC9, NFYC, SMARCD2, DAB2IP, YTHDF3, COQ6, ECHDC1, BICD1, DHX8, MTO1, NUDT22, RPL31

Decreased expression (128):
RHEBL1, VPS37D, FPGT, HSD11B1L, BTN3A1, PNCK, GABRA2, IQCC, NCF2, OR2A42, DEUP1, SLC10A1, NCCRP1, SPN, IKZF3, DCST2, C2CD2L, DNAJB7, MUC1, CD200R1L, TENT5C, GGTA1, TRIM38, ARMC12, ADPRH,
ZNF575, IRF4, PCDHA4, DNAI2, IL4I1, TNFRSF13C, SLC6A1, ALG1L2, ACTG2, ACAN, BATF2, CHST1, MRAP, KLHL10, NAT1, BCL2L2, ZNF540, RASL11B, PLA2G2A, BHMT, ACSS1, FUT4, PTGDS, PCSK1, DCTN3,
SLC43A3, CFAP20, APOL2, MAPRE2, CC2D1B, DNALI1, CDK14, RBM43, TMA7, TFB1M, DOCK10, PPT2, WASHC5, APBA3, STC1, EVA1A, CDK16, SYT12, PUS1, VKORC1, UNC13A, MTA2, ZNF354C, POLR2L, COL10A1,
IL6ST, AGMAT, DDX21, NPY, USP21, PABPC4L, HPSE, PTPRN, PROSER3, OGFOD2, TMEM144, DUSP28, RAB28, RRAGD, B4GALT1, MGAT3, SPIRE1, CCT4, HLA-E, NME9, ARHGAP32, RPL35, LIN28B, CDH1, SOX11,
DBNDD1, KCNQ2, AGPAT4, FGF13, ZNF345, INO80E, GIN1, CCDC107, CEP68, PTMA, FCF1, ZBTB21, SIRT4, TTC21A, ANKRD44, SLCO2A1, ZC3H12A, RRAS2, KLHL8, RFTN2, TIGD5, ENTPD4, HDAC3, FAM133B, VAMP1,
GRSF1, PLEKHG3, VPS29
